Organism: Homo sapiens
Source: Enrichr library LINCS L1000 CRISPR KO Consensus Sigs
Set type: genes differentially expressed after knockdown, knockout, mutation or overexpression of the named gene
Resource: https://maayanlab.cloud/sigcom-lincs/#/Download

Up-regulated or higher (242):
ABCA8, ABHD11, ABLIM1, ADD3, ADM, AGPS, AMDHD2, ANTXR1, AOC1, AREG, ARHGEF3, ATF3, ATP5F1C, ATP6V1F, ATP6V1H, BAALC, BAMBI, BCAS1, BCAS4, BUD31, C3, CAST, CCN1, CCN2, CCNH,
CD9, CDH1, CDK7, CDKN1A, CEMIP, CFAP298, CIAO2B, CLDN3, CLDN4, CLDN7, CLDN8, CLIC5, COX4I1, CRYAB, CXADR, CXCL14, CXCL2, CXCL8, DDIT3, DIPK1A, DKK1, DKK3, DNAJB9, DSP, EDN1,
EGR1, EGR3, EIF2S3, EIF3H, EMP1, ENC1, EPCAM, ERGIC2, EVI2A, F2RL1, F3, FABP7, FAP, FGF13, FMOD, FOS, GADD45A, GADD45B, GALNT3, GAPDH, GATA6, GDF15, GDI2, GEM, GGPS1,
GLO1, GNAS, GOT1, GPNMB, GPRC5A, GPX7, GRIA2, GSTO1, GTF2B, HEY1, HIGD1A, HMGCS2, HMOX1, HOXB6, HSBP1, HSPA1A, HSPH1, HTRA1, ID3, ID4, IER5, IFI27, IFI44, IFI44L, IFI6,
IFIT1, IFIT3, IL1R1, IL20RA, IL6, INHBA, IRF7, ISG15, ISG20, JUN, KCNF1, KIN, KLF4, KLF6, KLHL24, KRT7, LAMP5, LEF1, LGALS3, LGALS4, LPXN, LUM, MAFF, MAP1LC3B, MAP7,
MCL1, MET, MFAP5, MRPL15, MT1M, MUC5B, MVP, MX1, MXRA5, MYL12B, MYOF, NEBL, NEDD9, NEU1, NFATC3, NPM1, NSA2, NT5E, OPTN, PALLD, PDE4DIP, PDLIM3, PEG3, PHF11, PLA2G2A,
PLAAT3, PLAAT4, PLAUR, PLIN2, PLK2, PLSCR1, PMAIP1, POMP, PPA1, PPFIBP1, PPP1R15A, PSMG2, PTP4A1, PTX3, QPCT, RAB9A, RALA, RBM34, RBP4, RCAN1, RELB, RETREG1, RFTN1, RGCC, RGS10,
RGS4, RND3, RPL14, RPL26L1, RRAGC, RTCA, S100A10, SAT1, SCG2, SCG5, SCGB1D2, SCGB2A1, SCGB2A2, SCNN1A, SERPINA1, SERPINA5, SFRP4, SGK1, SH3BGR, SH3GLB1, SHTN1, SLC12A8, SLC1A1, SLC26A3, SLC2A10,
SLC2A3, SLPI, SMYD2, SNAI2, SNAP25, SOX9, SP100, SP110, SPATS2L, SPINK1, SPON1, SRPX2, STK17A, SUGCT, SWAP70, TACSTD2, TAF9, TCL1A, TFPI2, TFRC, TGIF1, THBS1, THBS2, THBS4, TIMM9,
TM9SF3, TMEM176A, TMEM176B, TMEM243, TNFRSF12A, TRIM22, TSC22D1, TSPAN1, TSPAN8, TTC1, TUBB2A, UBE2L6, WIF1, ZDHHC6, ZMAT3, ZNF277, ZNF91

Down-regulated or lower (246):
ABCC1, ACACA, ACAT2, ACKR3, ACO1, ACOT7, ADGRL2, AGPAT5, AHNAK2, AKR7A2, AKR7A3, ALDH2, ANP32A, ARAP3, ARHGEF40, AURKB, AZU1, BASP1, BCHE, BCKDHA, BMX, BST2, CALML3, CASP10, CAV1,
CAV2, CBX5, CBX7, CCL5, CCNF, CCR2, CD40, CD93, CDC25B, CDC42BPB, CDCA4, CDKN2C, CENPX, CERK, CFD, CHN1, CLC, CLGN, CLU, CNOT4, COL4A5, COL4A6, CPE, CPQ, CSF2RB,
CSGALNACT1, CXCL6, CXCL9, DAG1, DCHS1, DCXR, DDX3Y, DGKZ, DLG5, DLGAP5, DNAAF5, DNMT3A, DPYD, E2F8, EHD2, EIF1AY, ELANE, EMP3, ENO2, ERBB2, ESPL1, FADS1, FADS2, FAM13A, FAM193A,
FANCL, FASN, FCER1G, FCGR3B, FGFR1, FGL2, FGR, FLOT2, FLT1, FOXM1, FXYD6, G6PD, GATA2, GCHFR, GIMAP4, GIMAP6, GPAA1, GTF3C1, GTSE1, GZMA, GZMH, HDAC4, HGSNAT, HIPK1, HLA-DQA1,
HMGB1, HMGB3, HMGN5, HNRNPUL1, HPGD, ICMT, IGFBP1, IRAK3, ISYNA1, ITGAM, JADE1, KANK2, KAT2B, KAZN, KCNK3, KCNMB1, KCNN2, KDM3B, KDM5D, KIAA0232, KIAA0930, KIF14, KIF15, KIF18B, KIF1B,
KIF20A, KLK12, KRT13, KYNU, LAPTM4B, LGALS1, LRRC47, LTBP3, LUC7L3, LYZ, MAGEA3, MCM5, MCTP2, MDFIC, MMP12, MMRN1, MNDA, MS4A4A, MS4A6A, MYB, MYBL1, MYBL2, MYH11, MYO5C, NAA40,
NACC2, NCAPD3, NEFH, NES, NETO2, NHERF1, NTS, NUSAP1, NXN, OGFOD3, OLFM1, OLFM4, P4HB, PAFAH1B1, PBX1, PCGF2, PDE2A, PER3, PGD, PIR, PKD2, PLAC8, PLAGL1, PLCB3, PMP22,
PPL, PPP1R3C, PRDX2, PRF1, PRKAR2B, PRKCA, PRKDC, PRPF8, PRTN3, PUF60, RABEP2, RASIP1, RERE, RNASE1, RNASE2, RPS4Y1, RPS6KA2, RXRA, S100A12, S100A8, S100A9, SALL2, SCRIB, SDF4, SEC16A,
SEMA3F, SEMA4C, SERPINB3, SERPINB4, SIDT2, SLC25A11, SLC2A4RG, SLC35E2B, SLC37A4, SLC38A10, SLC6A8, SMTN, SNCA, SPAG5, SREBF1, SRGN, SVIL, SYNGR3, SYNM, TBL1X, TECR, TES, TFPI, TGFB1, TIMM22,
TK1, TMEM158, TMEM45A, TMPRSS11D, TMSB15A, TMX4, TNFAIP2, TNFAIP8, TNS1, TP63, TRIM14, TSPYL5, UBE4B, UBR4, UNC119B, USP48, USP7, USP9Y, VKORC1, ZMIZ1, ZZEF1

Set: SIPA1L1
